Organism: Mus musculus
Source: KEA3, kinase perturbations GEO library
Content: genes that change after a single kinase is perturbed (GEO study)

Genes (233):
Cyp2a22, Nog, Usp12, Ctsw, H2-Q8, Asic1, 6430706D22Rik, Nicn1, 1700018A04Rik, Lrp11, Cib3, Mir375, Or8b46, Slc25a26, Rsl1, Cbr1, Dcpp1, Plcxd2, Mcidas, Coq7, Klhl21, S100a4, Gm10190, Cdc6, Pole4,
Maneal, Col28a1, Mcrs1, Dnajc24, Pah, Nwd2os, Bbln, Dact3, Zic4, Bola1, Spryd3, Or2y12, Nthl1, Klhl12, Ccdc97, Hgd, Tex48, Sgpp2, Isg20l2, Sall2, Ostm1, Tmed4, Marchf3, Bdkrb2, Rcn3,
Spata31d1d, Mgl2, Crabp2, Mir199a-1, Acot1, Fzd8, Arfgap2, Ct45a, L2hgdh, C1ql2, Bloc1s4, Tradd, H4c16, Zfta, Fgf6, Abhd17a, Rps9, Prr15, Cttn, Kcnh4, Ndufaf1, Txnl4b, Sult4a1, Snrnp35, Gltpd2,
Dnph1, Kcnab2, Tmem108, Rln1, Rhov, Cul7, Bhlha9, Inpp5b, Rhebl1, Ckb, Apom, Klk1b7-ps, Aspg, Uhmk1, Or2d3, Znrd2, Rnd2, Aldoart1, Khdc3, Prdm15, Gstm4, Celf3, Ctrb1, Shank2, Diras2,
Cabp4, Lgals3bp, Isoc2b, Nr2f2, Rbmx, Jakmip3, Gbgt1, Gm11426, Tubb3, Aldh2, Mkrn2, Usp42, Hs6st1, Tonsl, 3300002I08Rik, Sike1, Psmb5, Sfrp5, Fam237b, Sde2, Surf4, Gsc, Lsm10, Srsf9, Exosc5,
Tektl1, Pard6a, Ube2j2, E230001N04Rik, Gadd45g, Cidec, Clec10a, Or10al2, Hnrnpa0, Tnnc2, Tgif1, Clca1, Mir25, Ppfia4, Rnf187, Ascl4, Slc17a8, Prps1, Otx1, Gm5617, H3c15, Slfn3, Ano8, C030034I22Rik, Gm9908,
Ccn1, Tnfsf14, Rps21, Rnf135, Selenow, H2bc18, Lamtor1, Itga9, Myl6b, 1700008O03Rik, Kctd6, Gan, Zfp24, Thrap3, Cidea, Vps28, Chrdl1, Myl10, Fxyd2, Timm13, Nrip2, Nrde2, Zmynd19, Dusp7, Crcp,
Pla2r1, Lhpp, Gm5590, Ddit4l, Mier3, Wdr70, Prrg2, 5730408K05Rik, Adgra2, Zfp280b, Klf10, Isyna1, Eif4a3, H2az2, Gstm6, Mir409, Nucleolin, Mir341, Mir196a-2, Xpnpep1, Topors, Spcs2, Gpn1, Sdhb, Ehd4,
Chmp2a, Zfp820, Irgq, Plch2, Bpifa3, Uqcc6, Nop16, Gm6194, Serpinf1, Mad1l1, Rln3, Rps19, Stx1b, Hpca, Bnip1, Zfp747l1, Zbtb42, Rasa3, Rex1bd, Tesc, Gipc3, Etv3, Rprl1, Tmem121, Anapc11,
Or52ab7, Or1j10, Atp5mf, Or10a2, Fam43b, Semp2l2b, Hs3st3b1, Derl1

Set: DDR1 KO MOUSE GSE35297 SAMPLE 1683
